Gene set: CPC004 HEPG2 6H-triclosan-10.0
Species: Homo sapiens
Database: Enrichr library LINCS L1000 Chem Pert
Set type: genes differentially expressed after treatment with a drug or compound
Resource: https://clue.io/

Up-regulated or higher (49):
HDAC6, CTBP2, TANC2, PTN, PTPRK, ATP2B1, HTR5A, WWC2, ZWINT, IFT122, PKLR, HAVCR1, COIL, ZNHIT2, POU4F2, ZNF787, SMC1A, RPA1, NPEPL1, SLC5A6, BEX4, CARMIL1, ARHGAP33, PTK2B, ZNF79,
DTNA, TBC1D1, ATN1, TALDO1, JPT2, NABP1, CA4, ZNF329, RREB1, CDC40, COL10A1, WSB1, GUF1, CACNG4, DTNB, ALOX5AP, ZNHIT3, ZNF783, KCNMA1, ZNHIT6, ANKRA2, IQCH, ATP11A, DLEC1

Down-regulated or lower (27):
ABCC3, ABHD2, AGXT, ANKRD2, ASGR2, ATP6V1D, BTC, C6orf62, CCNC, CD7, CDKL5, CIZ1, CPSF7, CRISP3, DAXX, DENND4B, FEZ2, LHCGR, MBNL1, MYL9, NRG1, OXCT1, RAB27A, SCP2, TFDP1,
TIMM17B, TOP2A
